BRD-K16478699_-666_A375_6.0_h_10.0_um
Homo sapiens, Harmonizome dataset LINCS L1000 CMAP Signatures of Differentially Expressed Genes for Small Molecules

Set type: small molecule perturbation
Association: gene-small molecule associations by differential expression of gene following small molecule perturbation
Measurement: gene expression by L1000 assay

Increased expression (39):
SLC38A1, APOD, ENPP1, TRIB3, CPE, SOX2, ARMCX2, FHL1, CRYAB, PCK2, GSE1, PEG10, COL11A1, MGP, CD24, TMT1A, ESRP1, SLC2A10, CRABP2, PEG3, ADIRF, MN1, HOPX, AUTS2, NUPR1,
SESN1, ID4, MYO1D, GSTM3, CDH1, ACKR3, PIK3C2B, FRY, H1-2, 1060P11.3, ASS1, ABAT, TFF3, COMP

Decreased expression (42):
AGTR1, ALDH1A3, BAD, BASP1, CANT1, CCND1, CD44, CXCL5, DUSP4, DUSP6, ETV5, FABP5, FASTKD5, FOSL1, HBD, HBEGF, IER3, IGFBP3, IRS2, ITGA6, LAMC2, LCN2, MAFF, MLLT11, NOP16,
PCDH9, PLAT, SIK1, SLC4A1, SOX9, SPRY2, STK17A, TCN1, TESC, TGFA, TGFBI, TGFBR2, TLR4, TM4SF1, TRAPPC3, XK, ZW10
